# BRD-K95648552

Organism: Homo sapiens
Source: Harmonizome dataset LINCS L1000 CMAP Chemical Perturbation Consensus Signatures
Set type: small molecule perturbation
Association: gene-small molecule associations by differential expression of gene following small molecule perturbation
Measurement: gene expression by L1000 assay

Increased expression (264):
HDAC2, RYK, UCP1, POLB, PPP1R2C, PPAT, GFI1B, SPA17, PACC1, TBX5, SAC3D1, NIPAL3, SLC14A1, CNGB3, TRIM13, RAB23, ANGPT1, PAX9, DESI1, GTF2H5, CDC27, NUP160, TAF7, LLGL1, PIBF1,
PARVA, MAGEA8, DLEU1, GAPVD1, LRIT1, RUNX2, PLA2G5, TCEAL4, POLR3F, MIR600HG, ING2, SMG7-AS1, HIPK3, GTF2A1, CSN3, PSG3, PIAS2, EYA3, CDC40, TCF21, DHPS, EMC1, AIMP1, BTC, TPTE,
DEPDC1, APBB1IP, SSX7, KRT13, WASF1, MTHFD2L, SPDL1, PALS1, NACA2, FOXE3, TARDBP, RNF114, MYL12A, NDST4, PLEK2, KDELR2, ADSL, RASSF8, RAP2C, RINT1, PRR16, GLRA3, RAB30, PSRC1, P3H2,
HSD17B3, ZMYM6, CAPN1, RABIF, HAS2, CADM4, ANTXR1, KCNMA1, B4GALT1, IL21, CLN5, PDE7B, ISG20L2, VEGFC, TRAPPC11, CCNB1, YME1L1, CNKSR1, ELP5, EHF, OTUD7B, LDHC, TIPRL, ZNF460, CD5L,
ORC3, HTR6, OBI1, PEX13, COPS4, PRELID3B, ADRB1, TTC4, POP4, YIF1A, SLC25A46, BMPR1B, MAGEC3, SYN3, RPL23AP7, MYLK, NAA50, NABP1, ACTL6A, ONECUT2, ERCC6L, GOLGA5, TMOD3, ZNF257, TPM4,
ST8SIA3, CDADC1, ITGAE, RIT1, YRDC, IL17A, FGF7, MRPS18C, TCP10L3, HBS1L, GLS, TBC1D22B, ABITRAM, ANKRD36, SRRM1, KCNK2, LPAL2, MKRN2, PTBP3, APAF1, MALT1, TGDS, GABPA, PSG5, CTAG2,
FAF1, NRAS, OGFRL1, CSF2RA, ZNF442, GBP1, SHQ1, CCNE2, NCBP2, AOX1, INTS12, SPP2, ANKRD27, INTS7, CSN1S1, TECTA, APOBEC3G, ZBTB6, LDHA, ZNF132, DYNLT1, GHRH, SMAD5, MRPL35, LEPR,
LTBP1, OSM, NUP155, RIBC2, ZNF280B, PROP1, UCHL3, PTTG3P, RAD21L1, VCX2, SLC30A5, BRIX1, OAZ3, AKT2, ILK, MYH6, ZFPL1, RARS1, CTAGE11P, MED6, GPD2, MYL9, ATP2C1, GYPA, RRAGB,
DLG2, MRPL44, KCNV2, CSDE1, MAPK1IP1L, SLC8A1, BUB1B, SMG1, ACTL7B, TOPORS, ARHGAP22, PAFAH1B2, MAP7D3, PAPOLB, CREB1, KCNJ14, PPP4R3A, TEX13A, TRIM3, CCDC85B, HDDC2, CDKL1, KPNA4, HSDL2, URI1,
VPS26C, INTS8, MIS18BP1, ZNF41, SEC13, CNN1, MLLT3, SBNO1, HOXD13, GTF3C4, DDHD2, UQCRFS1, HSD17B6, SLC39A9, CAPRIN1, STAMBPL1, PSMB7, RACGAP1, KCNMB1, SGCB, PRKAA1, PRM1, MRPL22, GRHPR, ARPC5,
TBCCD1, ESD, MAGEA4, RSU1, TTC13, UBE2E1, TRIT1, TAS2R9, CBR1, VAMP3, AP1M2, EDDM3B, COIL, ODF1

Decreased expression (275):
SEC24C BIN3 SGPL1 MOCS1 ADCY1 GAS7 CNNM2 MTUS1 PIK3C2B SLC38A7 PER2 MAGI1 POU2F1 NUP93 DCP1A PCSK5 RABEP2 USP4 GAREM1 ARID5B C6orf47 SERPINA1 LSM5 CX3CL1 FAM174B
CLSTN3 MAFG PLEKHA1 PCBD1 CRYBG3 ABHD4 CHMP6 ATP13A1 ATP6V0E2 IGSF9B KCNK1 WHRN ITIH5 ACADS PNMA2 MAN2C1 NCALD WDTC1 SLC12A7 ATP9B TMCC1 LPAR2 RPRD2 SALL2 NOD2
ZNF212 SMARCC2 ARFGEF2 NFIB FBXW7 LIG3 FRY ATP9A ADAMTSL4 ABL2 DNPEP USB1 TNFRSF10B FRAS1 GJA4 NINJ1 CDSN ADGRL3 SHC3 RUFY2 HIVEP2 ZNF3 SFXN3 ARHGEF40 GPLD1
PLK3 FBXW4P1 SLC19A3 ADGRG1 JADE1 SOX4 KIF5A IL22 CLCN7 PHLPP1 AFG3L2 DCLK2 PHACTR4 RNF24 SLIT1 COL5A3 ADCK2 NOS1AP NOP53 C2orf72 ZBTB44 CTC1 AKAP8 KDM4B HHLA1
ELMO1 ETV5 FRAT1 BTBD18 AACS RNF39 INSR CCDC93 GREB1L TCN1 PITPNA CLN8 AP1G2 SLC68A1 JMJD1C FMNL1 DENND3 SOBP CTNND2 PANK2 MNT MAPRE2 ZNF444 HMBOX1 MAST4
NTRK3 ACVR1B R3HDM2 FAM222B DDRGK1 POMT2 KRT1 ZNF268 TCF7 TPPP GOLGB1 RASAL1 GPRC5C RALGPS1 GPRC5B KLF6 REEP4 GBA1LP BCAP31 RPL4 TMEM140 ENTPD4 INHBC CYFIP2 THRB
RPLP1 TACC2 PTCH1 CTSE SIN3B KRT2 NAT9 EBLN2 HTR3A NHLH1 TAOK3 CUX1 LRRFIP1 KRT85 NAGPA MT1F CNOT7 AFF2 TLE1 BATF ZHX2 SEC31B MAPK8IP3 CLBA1 CRHR2
CXCL14 LIMS3 AMPH CROCC SPATA2L MBD1 LRIG1 RNF122 VPS9D1 GARRE1 NOP14 LPGAT1 LMTK1 SLC35D2 CHD9 KPLCE PTPN6 TIAM2 DNASE1L2 IGF1R TSC22D2 EXPH5 HOXC4 CRYBG1 RAB21
ZNF767P C1QTNF3 TMEM94 OR1G1 DSG1 DCTN1 MT1HL1 FKBP6 AP3D1 FBLN2 SIK2 UGP2 RTL8C ACACB PON2 KIR3DL1 ZNF671 RASL10A MT1H KLHL28 CERS6 RHOT2 ZNF510 ATXN2 STRADA
ACAD10 NDE1 NFYC STAT5A SLC30A1 PDE4A PELI2 CSPG5 ELAC2 DAAM2 ARHGAP32 TMEM53 SPR BMS1 SLCO3A1 ZNF839 GPR137 FGF13 CA6 MMP26 ENGASE IGFLR1 SLC27A2 BEGAIN PPARD
CLUHP3 KCNMB4 PMCH MKNK2 CORO7 PRRC2C TAX1BP1 MYO15B KBTBD2 CDK5RAP3 SLC35F6 VSIG10 PICK1 SYNE2 FOSL2 RPS2 MAU2 DDX54 ETV4 PEX2 CAMK2A AMDHD2 HNRNPA3 FDXR DPY19L1
